Retina Wild-Type Nrl Deficient GSE136564 1
Mus musculus, Enrichr library RNAseq Automatic GEO Signatures Mouse

Study: GSE136564
Set type: genes differentially expressed between conditions of a GEO RNA-seq study

Up-regulated or higher (250):
4930447C04Rik, A1bg, A2m, A930009A15Rik, A930018M24Rik, A930033H14Rik, Abcb1b, Abcb4, Abi3, AC149090.1, Acbd6, Adcy2, Adrb1, Adrb2, Ahcyl2, Akr1b8, Ankrd31, Ankrd69, Antxr2, Arhgap27, Arid3c, Arr3, Bambi, Bend5, Bmp15,
Btc, C1ql3, C4b, Cadps2, Calu, Casp7, Ccdc136, Ccdc175, Cckbr, Ccl9, Cd37, Cd44, Cdh20, Cdk6, Cdkl1, Cebpd, Cfi, Cflar, Chd7, Chl1, Chrnb4, Clca1, Clic4, Clpb, Cltb,
Cnga3, Cngb3, Col17a1, Col4a5, Col4a6, Crot, Crybg3, Ctnnal1, Ddx60, Dhx32, Dll1, Dph1, Dusp16, Dusp23, E2f6, Ece1, Elovl2, Elovl5, Elovl7, En2, Eya1, Fabp7, Fcamr, Ffar4, Fgf2,
Flna, Frmd6, Gabrb3, Gbp2, Gbp3, Gbp9, Gem, Glo1, Gm10803, Gm3375, Gm38051, Gm4792, Gm5828, Gnat2, Gngt2, Golim4, Gpat3, Gsdme, Gulo, Gvin3, Gzmm, H2-Q4, H2-Q6, Harbi1, Hspa5,
Ifit1, Ifit3, Igsf3, Inppl1, Irf5, Irf9, Irgm1, Jam3, Jun, Junb, Kash5, Kcnab1, Kcnh6, Elk3, Kif19a, Klf10, Klf3, Klhdc8a, Klhl33, Klhl4, Klhl5, Lgr5, Lhx4, Limch1, Lman1l,
Lrfn2, Lrrc4, Manf, Map3k8, Map6, Mapk4, Mb21d2, Mcc, Mcf2, Megf9, Mfng, Mideas, Mmp2, Moxd1, Mtus2, Mx2, Mylk, Myo5b, Myocd, Myof, Ncoa4-ps, Negr1, Nfkb1, Nin, Notch1,
Nr6a1, Nrcam, Nrxn3, Opn1sw, Orai1, Osbpl3, Osmr, Otop3, Otud7a, Pard6b, Parp14, Parp9, Pcdh15, Pcdhac2, Pde6c, Pde6h, Pik3ap1, Pisd, Pisd-ps1, Pkia, Plaat1, Plec, Pnp, Pomt2, Ppef1,
Ppp1r3a, Prdm1, Prickle2, Prmt8, Prtg, Pter, Ptgfr, Ptpn13, Ptpn3, Ptprg, Pygm, Qsox1, Rab27b, Raver2, Reep4, Rerg, Rigi, Riox2, RP23-202K1.1, RP23-385G14.1, RP23-414I24.11, Rxrg, Sall3, Samd4, Sel1l3,
Sgce, Six6, Slc1a2, Slc24a2, Slc24a4, Slc35g1, Slc49a4, Slit3, Smim20, Smpdl3a, Socs3, Socs5, Sphkap, Spint1, Sptb, Srl, Stat1, Stat3, Tafa3, Tal2, Tbc1d2, Tc2n, Tex26, Thsd7a, Tktl1,
Tmem144, Tmtc1, Tnc, Tph1, Traf3ip2, Trf, Trhde, Trim30a, Trim43c, Trim56, Trim72, Trio, Tspan11, Ttc9c, Ttyh2, Tuft1, Txndc5, Usp46, Wdr95, Wscd2, Wwc1, Xbp1, Zc3hav1, Zfp385b, Zfp608

Down-regulated or lower (250):
1810009A15Rik Abca4 Acoxl Adcy6 Adipor1 Agpat3 Akap1 Alpl Ap2a2 Aqp1 Arg2 Arl13b Arl4d Asrgl1 Atp11b B4galt1 B4galt2 Bbs2 Bbs7 Bcl2l11 Bicdl1 Bmal1 Brf1 Bst1 Cadm1
Camk1d Ccdc126 Ccdc180 Ccdc24 Ccn4 Cd164 Cdan1 Cdk19 Cdkn2c Cdr2 Cds1 Cep164 Cfap206 Cnga1 Cngb1 Cnot6 Col4a3 Col4a4 Cpm Cyth2 Dhh Dhrs3 Dleu7 Dnajc28 Dohh
Dpf3 Drd4 Dscaml1 Dync2i1 Dyrk2 Rho Ebpl Eepd1 Elovl4 Eml3 Entpd4 Epb41l2 Esrrb Faap100 Faim Fam161a Fam177a Fam3c Fam53b Faxc Fhip1a Fhod3 Frmpd1 Frmpd2 Fscn2
Gadd45a Galnt10 Galnt4 Gas7 Glb1l2 Glb1l3 Glp2r Gm10600 Gm13301 Gm16867 GM29236 Gnat1 Gnb1 Gngt1 Gpr152 Gpsm2 Gramd2a Grb10 Grtp1 Gtf2f2 Guca1b Gucy2e Gucy2f Gxylt1 Heatr5a
Hdc Herc3 Hmgb2 Hspa1a Hspa1b Ide Igf2bp2 Impg1 Kcnb1 Kcnj14 Kif3b Klhl23 Klhl3 Klhl36 Knstrn Kpna2 Kras Lbhd1 Nrl Lin28a Lmnb1 Lmo1 Lpgat1 Lrit2 Lrrc2
Lyar Macir Marveld3 Mecr Med13l Mest Mlf1 Mmd Mpdz Mpped2 Ndrg1 Nim1k Nipal1 Nr2e3 Nt5e Nucb2 Nxnl1 Optn Osbp2 Pacsin2 Pak5 Paqr4 Pcmtd2 Pdc Pde6a
Pde6b Pdia5 Pdzph1 Peli3 Pex5l Pfkfb2 Phlpp2 Pip4k2c Pitpnm3 Pla2g7 Pla2r1 Plcd3 Plekha2 Plekhf2 Plpp2 Polg2 Ppara Ppil6 Ppp1r42 Ppp2r5c Prkab1 Prom1 Proser2 Prph2 Ptpru
Rab43 Rabgef1 Rcvrn Rdh12 Rdh8 Reep6 Rgs9bp Rhbdl3 Rhpn1 Ric8b Rnf207 Rom1 RP23-220F20.2 Rps6ka2 Rrp1b Rs1 Rtbdn Rtn2 Samd11 Samd7 Saxo6 Scn4a Scube2 Sec14l2 Selenbp1
Sema4c Sgk1 Sgtb Sh2d1a Shisa2 Slc16a3 Slc16a6 Slc17a3 Slc24a1 Slc25a25 Slco4a1 Snta1 Sntb2 Spc25 Spg7 St8sia1 Stard7 Stk17b Stk35 Styx-ps Susd3 Synm Tab3 Taf4 Taok3
Tbc1d30 Tdrd7 Thoc5 Tnfaip3 Tnfrsf8 Tnip2 Tpo Traf3ip3 Trafd1 Trim36 Trip10 Ttc21a Ttc39c Tub Tube1 Usp6nl Vtn Wdr59 Wnt9b Wwc2 Ybx3 Zan Zfp36l2 Zfyve28 Zscan29
